Organism: Homo sapiens
Source: Harmonizome dataset Tahoe Therapeutics Tahoe 100M Perturbation Atlas
Set type: drug perturbation
Association: gene-drug perturbation associations by differential expression of gene following drug perturbation
Measurement: gene expression by RNA-seq

Increased expression (100):
NAMPT, SOD2, MYH9, DCBLD2, HIF1A, ITGB1, FNDC3B, ELL2, RTN4, TOP2A, RB1CC1, NAV2, CENPF, STAT1, TNIP1, OGA, PHLDB2, ZNF292, MSN, NPM1, MKI67, HSP90AB1, ANLN, UGCG, SPAG9,
CKAP5, CALD1, TENT5A, USP9X, ARRDC3, FN1, KIF4A, TPX2, PABPC1, SBF2, SPTBN1, IGFN1, FHIP1A, CCNL1, ATP13A3, TXNRD1, BIRC2, EDIL3, MATR3, MX1, SDC4, BCLAF1, DIAPH3, GOLGA4, PGK1,
JMJD1C, CTNNB1, UBA6, PRKCSH, TFG, THBS1, SMC4, HUWE1, ARL6IP1, EEF1A1, POLR2A, ASPM, UBE2H, PUM2, KIF18A, ESYT2, GNAI3, LAMP2, YBX3, MARCHF6, EPS8, KDM3A, RNF145, AFDN, NUP153,
KDM6A, HELZ, ADAM17, PARP14, ANXA5, HNRNPU, YBX1, GAS2L3, CTNND1, WTAP, ECT2, YWHAZ, KIF11, SYAP1, SNX9, CKAP2, TXNIP, RBM39, NEK7, DDX60L, NCKAP1, MIS18BP1, LCORL, YTHDC1, EZR

Decreased expression (100):
- VIM (vimentin)
- IQCJ-SCHIP1 (IQCJ-SCHIP1 readthrough)
- GLIS3 (GLIS family zinc finger 3)
- HMGA2 (high mobility group AT-hook 2)
- IGFBP3 (insulin like growth factor binding protein 3)
- KCNMA1 (potassium calcium-activated channel subfamily M alpha 1)
- AKAP12 (A-kinase anchoring protein 12)
- FRMD4A (FERM domain containing 4A)
- AGAP1 (ArfGAP with GTPase domain, ankyrin repeat and PH domain 1)
- CDH13 (cadherin 13)
- MAGI2 (membrane associated guanylate kinase, WW and PDZ domain containing 2)
- IER3 (immediate early response 3)
- COL6A3 (collagen type VI alpha 3 chain)
- MARCKS (myristoylated alanine rich protein kinase C substrate)
- INTS6 (integrator complex subunit 6)
- NDRG1 (N-myc downstream regulated 1)
- TANC2 (tetratricopeptide repeat, ankyrin repeat and coiled-coil containing 2)
- TMSB10 (thymosin beta 10)
- GRIN2A (glutamate ionotropic receptor NMDA type subunit 2A)
- TPT1 (tumor protein, translationally-controlled 1)
- SDK1 (sidekick cell adhesion molecule 1)
- EGFR (epidermal growth factor receptor)
- DIAPH2 (diaphanous related formin 2)
- ZSWIM6 (zinc finger SWIM-type containing 6)
- EFNA5 (ephrin A5)
- IMMP2L (inner mitochondrial membrane peptidase subunit 2)
- COL5A1 (collagen type V alpha 1 chain)
- GAPDH (glyceraldehyde-3-phosphate dehydrogenase)
- HDAC9 (histone deacetylase 9)
- FTL (ferritin light chain)
- HLA-B (major histocompatibility complex, class I, B)
- AFF3 (ALF transcription elongation factor 3)
- PAPPA (pappalysin 1)
- FRMPD4 (FERM and PDZ domain containing 4)
- TMEM132D (transmembrane protein 132D)
- ZMYND8 (zinc finger MYND-type containing 8)
- FBXL7 (F-box and leucine rich repeat protein 7)
- NAV1 (neuron navigator 1)
- MACF1 (microtubule actin crosslinking factor 1)
- PLIN2 (perilipin 2)
- NHS (NHS actin remodeling regulator)
- LOX (lysyl oxidase)
- EPAS1 (endothelial PAS domain protein 1)
- RAI14 (retinoic acid induced 14)
- ADAM12 (ADAM metallopeptidase domain 12)
- PDE10A (phosphodiesterase 10A)
- SAMD3 (sterile alpha motif domain containing 3)
- HSPA5 (heat shock protein family A (Hsp70) member 5)
- ZCCHC7 (zinc finger CCHC-type containing 7)
- SQSTM1 (sequestosome 1)
- RAB7A (RAB7A, member RAS oncogene family)
- ASPH (aspartate beta-hydroxylase)
- TNS3 (tensin 3)
- CTSD (cathepsin D)
- GNB1 (G protein subunit beta 1)
- EXT1 (exostosin glycosyltransferase 1)
- HSP90B1 (heat shock protein 90 beta family member 1)
- UBE2E2 (ubiquitin conjugating enzyme E2 E2)
- SFRP1 (secreted frizzled related protein 1)
- CLMP (CXADR like cell adhesion molecule)
- BNC2 (basonuclin zinc finger protein 2)
- HLA-A (major histocompatibility complex, class I, A)
- PRKCA (protein kinase C alpha)
- SIPA1L1 (signal induced proliferation associated 1 like 1)
- PHLDA1 (pleckstrin homology like domain family A member 1)
- GPC6 (glypican 6)
- RPL23 (ribosomal protein L23)
- SOX5 (SRY-box transcription factor 5)
- TMSB4X (thymosin beta 4 X-linked)
- VCAN (versican)
- RND3 (Rho family GTPase 3)
- SEPTIN9 (septin 9)
- NCKAP5 (NCK associated protein 5)
- RPL35A (ribosomal protein L35a)
- LAMC1 (laminin subunit gamma 1)
- BACE2 (beta-secretase 2)
- CD44 (CD44 molecule (IN blood group))
- SLC35F3 (solute carrier family 35 member F3)
- BTG1 (BTG anti-proliferation factor 1)
- ARL4C (ARF like GTPase 4C)
- ITGA3 (integrin subunit alpha 3)
- LDHA (lactate dehydrogenase A)
- ZHX2 (zinc fingers and homeoboxes 2)
- MT2A (metallothionein 2A)
- DTNA (dystrobrevin alpha)
- FTH1 (ferritin heavy chain 1)
- TGFBI (transforming growth factor beta induced)
- SPDYA (speedy/RINGO cell cycle regulator family member A)
- COL6A2 (collagen type VI alpha 2 chain)
- NABP1 (nucleic acid binding protein 1)
- ACTG1 (actin gamma 1)
- SMYD3 (SET and MYND domain containing 3)
- ZFP36L1 (ZFP36 like 1 zinc finger CCCH-type)
- ARID1B (AT-rich interaction domain 1B)
- ABL2 (ABL proto-oncogene 2, non-receptor tyrosine kinase)
- SUPT3H (SPT3 homolog, SAGA and STAGA complex component)
- PITPNC1 (phosphatidylinositol transfer protein cytoplasmic 1)
- RAD51B (RAD51 paralog B)
- EHBP1 (EH domain binding protein 1)
- SLC38A1 (solute carrier family 38 member 1)

Gene list: Sulfatinib_SNU-423
Sulfatinib perturbation in SNU-423 cell line (Tahoe Therapeutics)
